Set: CRCGN017_MCF10A.WT.HP_24H:E20
Species: Homo sapiens
Database: Harmonizome dataset Carcinogenome Chemical Perturbation Carcinogenicity Signatures
Description: triphenylphosphine oxide 32.23 um perturbation at 24 h in MCF10A.WT.HP (Carcinogenome)
Set type: small molecule perturbation
Association: gene-small molecule perturbation associations by differential expression of gene following small molecule perturbation
Measurement: gene expression by L1000 assay

Increased expression (9):
- PTGS2 (prostaglandin-endoperoxide synthase 2)
- SNAP25 (synaptosome associated protein 25)
- WIF1 (Wnt inhibitory factor 1)
- ACAA1 (acetyl-CoA acyltransferase 1)
- HBB (hemoglobin subunit beta)
- USP6NL (USP6 N-terminal like)
- PLS1 (plastin 1)
- PLEKHJ1 (pleckstrin homology domain containing J1)
- KAT6B (lysine acetyltransferase 6B)

Decreased expression (7):
CCNB1 CNDP2 TES CLPX CAB39 POLG2 WASHC4
